CPC008 VCAP 6H-vu0365114-2-10.0
Homo sapiens, Enrichr library LINCS L1000 Chem Pert

Set type: genes differentially expressed after treatment with a drug or compound
Resource: https://clue.io/

Up-regulated or higher (7):
ACTL8 CD80 CRYZ CTBP2 EML3 HSPH1 MELK

Down-regulated or lower (7):
- BDH2 (3-hydroxybutyrate dehydrogenase 2)
- C6orf62 (chromosome 6 open reading frame 62)
- CCDC85B (coiled-coil domain containing 85B)
- CYCS (cytochrome c, somatic)
- EPS15 (epidermal growth factor receptor pathway substrate 15)
- KTN1 (kinectin 1)
- RAI14 (retinoic acid induced 14)
